ZNF444
Homo sapiens, CM4AI KOLF21J CRISPRi Gene Perturbation Atlas, Harmonizome

Up-regulated genes (229):
HHLA2, RAB24, PYCR3, ARHGDIA, SPI1, LONRF2, ADH1B, VSX2, APOL5, COPZ2, ADD2, ODAD1, CLN6, TRIM14, C2orf78, TCEA3, P2RY13, ERFE, FAM246C, ADRA1B, VWC2L, ADAD2, SLC52A1, CASQ2, ZNF728,
NSG2, PRB2, PLCD4, FOLR1, P2RX3, RPS5, SH2D4B, NR4A3, OGDHL, FAM151A, PCDHGB7, GNGT2, ACOT12, GRXCR2, PLGLB1, HLA-DOB, LKAAEAR1, AADACL4, PRH1-TAS2R14, PPP1R3G, SRPX, SGCG, CLEC4D, VCX3A, PTPRB,
CCDC87, GNG8, NSUN4, ANGPTL3, PDZD9, COLEC10, LRRC31, ARHGEF15, BAIAP2L1, ATP6V0B, CASP2, RASL10A, PIGR, LTF, ZIC4, TMTC1, IGFL3, C1orf198, OR52N5, SIGLEC11, ASCL1, CLUL1, DDX53, GRK1, REELD1,
DPF3, GLIPR1L2, SLC7A13, TMEM238L, XAF1, KCNK15, CLRN2, KCNU1, TAS1R2, CD226, BCO2, GATA3, POFUT2, SEC63, TTC16, KIF22, PRELP, UBC, GGTLC2, CARTPT, AVPR1A, LRRC26, OR10AG1, PPBP, BLTP3A,
MCHR2, GOLGA8K, C9orf43, ANXA13, OR14A16, NECTIN1, NXPH1, MEIG1, CTXND1, PRRT1B, EFCAB13, H3-5, ZNF648, WDR87, BTNL3, TUBGCP5, CA5A, POSTN, MRC1, AZGP1, CPLANE2, C4orf50, SPDYC, BTNL2, OR2A12,
KRT17, PHOSPHO1, ARPC3, CSPG4, DUSP13B, MPIG6B, GLYATL3, TECRL, GABRD, GPR75, CCDC170, ZFP3, SPDYE5, ZNF132, KIF19, PRDM1, SIX2, SPAG6, HCRTR2, MAP3K19, LMO2, APBB1IP, USP26, C1orf105, YIPF7,
CYP2E1, MAGED4, SIM1, KLF1, RAI2, PCDHGB5, MYH6, AKR1B15, PSKH2, SPOCK2, KCNK3, CES4A, HORMAD1, ROPN1, PCP4, NANOS3, S100A5, OTUD6A, OSBPL3, SIPA1L2, C18orf63, SERPIND1, TRAF4, GPR35, PLA1A,
ZSCAN5B, KL, DMBX1, OCSTAMP, JCHAIN, CHRD, CASP4, CAPN9, SLC51B, GIPC3, MAGEA4, GH2, MRPL48, NDFIP1, IRGM, TLX2, C1orf56, R3HDML, PDYN, AMBP, SNX31, ZBTB42, CCDC83, TJP2, LAT,
OR14A2, NDUFB6, ADK, KCNT1, DMRT1, BTBD16, BTC, KLK6, GPR61, AMN, MAPK8IP2, LRRC10B, DENND1C, CHAT, GPR101, C19orf38, DYDC1, WFDC9, SPINK4, GJB3, TEX101, FGD5, RAD21L1, ANKRD55, CD7,
C1orf87, PCDHA2, IRF4, NDRG2
